# BRD-A19918940_LOMATIN_VCAP_24.0_h_10.0_um

Organism: Homo sapiens
Source: Harmonizome dataset LINCS L1000 CMAP Signatures of Differentially Expressed Genes for Small Molecules
Set type: small molecule perturbation
Association: gene-small molecule associations by differential expression of gene following small molecule perturbation
Measurement: gene expression by L1000 assay

Increased expression (5):
- CLTB (clathrin light chain B)
- IGFBP3 (insulin like growth factor binding protein 3)
- KLK11 (kallikrein related peptidase 11)
- PRAME (PRAME nuclear receptor transcriptional regulator)
- XIST (X inactive specific transcript)

Decreased expression (15):
- ADIRF (adipogenesis regulatory factor)
- BGN (biglycan)
- CD24 (CD24 molecule)
- CEP15 (centrosomal protein 15)
- CHI3L1 (chitinase 3 like 1)
- COL14A1 (collagen type XIV alpha 1 chain)
- CXCL14 (C-X-C motif chemokine ligand 14)
- DACT1 (dishevelled binding antagonist of beta catenin 1)
- ID4 (inhibitor of DNA binding 4)
- PAPSS2 (3'-phosphoadenosine 5'-phosphosulfate synthase 2)
- RGS5 (regulator of G protein signaling 5)
- S100P (S100 calcium binding protein P)
- SFN (stratifin)
- SRGN (serglycin)
- TPBG (trophoblast glycoprotein)
